SAMD4B
Homo sapiens, Harmonizome dataset LINCS L1000 CMAP CRISPR Knockout Consensus Signatures

sterile alpha motif domain containing 4B.  (NCBI Entrez Gene Database, 55095)

Link: https://ncbi.nlm.nih.gov/gene/55095
Set type: gene perturbation
Association: gene-gene associations by differential expression of gene A following perturbation of gene B
Measurement: gene expression by L1000 assay

Increased expression (250):
KYNU AQP3 ASPN AMDHD2 SYNGR3 HSPA1A S100A9 IFI16 IFI27 CCN3 CXCL14 DENND2D APOD KRT17 HSPH1 IL32 TMEM45A CDKN1A TSPAN8 SNAI2 CRABP1 POSTN KRT14 COL11A1 KMO
EXT1 PALLD CASP2 SERPINB5 RPS4Y1 SPRR1B CRYAB FMOD RCBTB2 F13A1 S100A8 CTSK HSPA6 CSTA THBS2 ABHD6 LSP1 SNX10 HSP90AA1 GRB7 ADA MAFB IFI44L ISG20 FRZB
DCLK1 FCGR2B INAVA RIN2 CXCR4 HNMT CCL13 RAB29 CCNB1 MAL GOLT1B KRT6A NIT1 ITGAM CYP26B1 LY6D MAPK6 TFPI IGF2BP3 TGFBI GCH1 MS4A6A CHI3L2 DDIT3 RRM2
CD86 OLFML2B MXRA5 CD163 NIBAN1 ZFPM2 SCGB1D2 TNFSF10 PCSK5 CD58 LYST PDGFD ENTPD1 LPAR6 ABHD3 TUBB2A KLHL21 HSPB8 JAG1 HLA-DQA1 ABCG1 GPC3 ERAP1 MMP11 CCL8
IFNGR1 RBM47 VGLL4 EIF4G1 LAMC2 IFI44 GPX3 TRIM14 MAPK13 TNC FGFBP1 IPO13 ZNF706 SELENOP ADM SKIC8 GSTK1 RAMP1 ATP6V1C1 COL21A1 RIN3 CASP3 CTSC UPP1 FCER2
LCK JMJD6 ADGRG2 CGRRF1 MAF HBP1 CCNG2 BMP2 CNPY3 SAT1 HTR2B L1CAM RTP4 CLEC3B IRF8 TNFSF13 PELO HERC5 MFAP5 TGFA RRAGD MLLT11 DNAJA3 PPFIBP2 FOXC1
PLVAP CAMK2N1 PON3 GCNT3 EVL CA2 CLEC2B EGFL6 GPR137B SLC35E3 RHOF FGF13 NAIP IFI6 CRIP1 ANXA4 GPR65 IFIT1 CALML3 AKR1B10 ITGB2 FCGBP SERPINB1 OLFML1 S100A2
ARFGEF2 IL1RN HSPD1 NOTCH3 MS4A4A PIP4K2C TP63 IL17RB CRABP2 FXYD3 TAGLN KRT15 HSPE1 HTATIP2 NT5E TAF9 TNFAIP2 KRT5 RAB38 IDE ISG15 CKS1B BPGM CD1E SP140L
ARPC1B UGT2B28 MUC5B MX1 NPTX2 PKP1 FOLR2 SIRPA TGDS KRT16 DUSP7 RAB25 PAPSS2 PLCB1 DMXL2 THBD COL15A1 AZIN1 CD209 FOXG1 SLC38A6 DIO1 MR1 PFKP SLC7A7
A2M AP1G2 PTPN22 RNFT1 SIGLEC1 HSPA8 HSPA4L ISLR GNLY NCF2 PERP CENPU GSTZ1 IL2RA MEAK7 GRN CFD EMC2 FBLN1 LRRFIP1 GLUL LYRM2 IL10RA FGR NPL

Decreased expression (249):
TUBB6, GAPDH, CPA3, MBOAT7, SRGN, TPSAB1, ID1, CHI3L1, PCCA, CLC, DHCR24, EFNB2, FAM171A1, PRG2, ZDHHC6, DYNLL1, ZBTB18, TRIM28, RPS5, NR2F1, XIC, CDH2, UBE2S, DDAH1, NTS,
DACH1, MYB, PTOV1, ALCAM, CHKB, BTBD3, DPYSL3, NDUFA3, BASP1, CXCL9, FBL, GRIA2, CYP51A1, CD320, RUVBL2, JCHAIN, PCP4, CDC42EP3, MRPS2, SLC1A5, RGS1, HDC, PITX3, TECR, PON2,
PSAT1, MRPL12, LCN2, CHMP2A, CNN3, SQLE, MATN2, MAP7, SAE1, FASN, MID1, PRMT1, ODC1, SLC7A11, LSS, TNNT1, MECOM, NR3C2, CCDC92, GATA2, TSEN34, EMP3, DCXR, COX6B1, ZNF587,
ABCC4, EXPH5, TFF1, DDHD2, SFTPA2, NME4, NNMT, PTCH1, SERPINE2, RHOBTB3, AP2S1, DHCR7, HSP90B2P, SLC26A2, MLF1, BAMBI, LIG1, PODXL, USP7, ZNF175, TMEM158, RHOB, RAB13, CRYM, ASNS,
HLA-DPA1, NOSIP, LMNA, PPP2R1A, RDH11, ATMIN, MICALL1, REEP1, NR3C1, EIF3K, MSRA, AQP4, GRWD1, ZSCAN16, IGFBP3, HS3ST3A1, RPL13A, GNG11, ACSL5, TUFM, WDTC1, BDNF, DOCK9, VPS72, ESR1,
KRAS, SNRNP70, PRKAR2B, SMARCA4, CD151, PLCB4, ARL4A, SIRT3, GOLPH3L, CYP2B6, SUSD4, DUOX2, DIRAS3, SLCO1B3, NMU, EPS8, ZCCHC14, FHL1, CTBP2, CCNG1, NSDHL, SPON1, NOX1, SCD, ERG28,
ADD3, SLC39A8, NOTCH2, P3H2, EPHB2, PKP4, GPRC5B, MLPH, GPER1, IFT81, UBP1, VAV3, ANKRD27, EPS8L1, ARID4B, CACNA2D2, LTA4H, KDELR1, PLK1, TSPO, UBE2M, GSTM3, GPD1L, HBB, HNRNPUL1,
TSPAN12, TBC1D4, GPI, KANK1, MLLT3, ELOVL5, CDR2L, LGALS1, LAMC1, TIMP1, FXYD5, ST6GALNAC2, ARID4A, ZW10, NDNF, TSPAN5, TFPT, PF4, CYB561, CHRM3, PHACTR2, UGDH, ZBTB38, ZIC1, KCNS3,
MAMLD1, HSPBP1, SLC27A5, GFOD1, CEBPA, TMEM147, SMARCA1, ATP10B, TMEM47, TOP2B, PAFAH1B3, ELOVL6, ANP32E, STXBP6, KLK10, DMAC2, ECHS1, GLB1L2, NBL1, ACO1, PSIP1, PGD, TOB2, NAV3, ISOC2,
SORD, ZNF146, SHOC2, AKT3, NPR3, TMEM164, CETN2, SREBF2, SEMA3C, MACIR, LEPR, CLIC3, RPS17, UGT2B17, DDR2, EPHX1, PRKAR2A, GPM6A, FGFR4, POLR2I, CFTR, MCUB, EPHA4, RPL3
